Gene set: LJP006 MDAMB231 24H-linifanib-10
Species: Homo sapiens
Database: Enrichr library LINCS L1000 Chem Pert
Set type: genes differentially expressed after treatment with a drug or compound
Resource: https://clue.io/

Up-regulated or higher (141):
AHNAK, SPTLC2, DLX5, SPRR2B, LEPROTL1, MAP2K1, STK17B, PELI1, ABI1, RHCG, A2M, LYZ, CXCL8, ENPP2, S100A10, HLX, RNF11, KRAS, PRKCB, RAE1, RMND5A, PNMA1, KRT23, PPM1B, PPP2R5A,
PPBP, COCH, JAG1, JUN, KRT16, CDK17, ANKHD1, MEX3C, SERINC5, RSRP1, IGFBP2, S100A8, EPCAM, ACP3, AMD1, RYBP, CRABP1, SOX4, MSX1, SNRK, IL1RN, IDS, ZBTB18, SELENBP1, F11R,
GRB14, ATP6V0B, RAB11FIP1, ARG1, CD52, AQP3, CLDN5, SPARCL1, IL7R, SERPINB2, CSTA, F2RL1, HNRNPH3, ATF3, PECAM1, SQLE, CHORDC1, UGCG, CD1E, RGS5, C6orf62, CCNH, ARPP19, DSC2, CXADR,
TUBB2A, BTG3, ACKR1, SMARCA4, TSPAN7, JUP, FBXO11, CLIC5, DSP, S100A7, IL1R2, SPRR1B, CFD, TUFT1, MMP9, PI3, CALB1, AUTS2, WIF1, SINHCAF, CWH43, DHCR24, GFOD1, HBB, DCN,
ENC1, KRT6A, GSN, KLK10, GAD1, KLK6, IGKC, NUP58, TARP, GPRC5B, GADD45A, SELENOP, STAT3, ATP2C1, KLF6, LCN2, NHERF1, COL1A1, MAPKAPK2, LAGE3, SPRR1A, CXCL14, S100A9, RUNX1, TSPAN13,
CXCL3, CDH1, KRT6B, NSG1, GNPTAB, DUSP14, CD34, STXBP6, TACSTD2, CCDC6, KLK5, HSPA13, OGA, RALA, FEM1B, ATP2B1

Down-regulated or lower (107):
ABCA1 ABCC3 AHNAK2 AKR1B1 AMIGO2 ARFIP2 ASCC3 ATF6 ATG7 AURKB AXL BEX3 BLVRA C3 CAVIN3 CD44 CD58 CDC20 CDC25B CDCP1 COA3 CPNE3 DNPH1 DPYD DUSP1
EIF5A ELOVL6 EPHB2 ETV5 FABP7 FADS1 FARSA FHOD3 FOLR1 FZD7 GALE GATM GINS1 GNE GPX1 GSDME HLA-B IFI44L IFIT1 IFITM3 IGFBP7 IMPDH2 ITGA3 KCNMA1 KCNN4
KRT7 LGALS1 LPXN MANSC1 MCM7 MEA1 MET MFAP5 MRPL12 MYL6B NAV2 NDUFAF3 NIBAN1 NQO1 NT5E OAS3 ORAI3 ORC3 OSBPL3 OSMR PCMT1 PDE6D PHLDA2 PLAAT3 PLAU
POP4 POPDC3 PRKDC RAB31 RAP1GDS1 RASSF4 RFC5 RNF128 RTL8C RUFY1 RUVBL2 SERPINE1 SGCE SLC16A3 SLC2A10 SMARCA1 SOX9 SPATS2L SQSTM1 STEAP3 SYNJ2 TAF10 TCIM TIMM9 TNFSF10
TPCN1 TRIM2 TRIP6 TSPAN4 TUBB6 WWTR1 ZMIZ1
